BRD-K98941192
Homo sapiens, Harmonizome dataset LINCS L1000 CMAP Chemical Perturbation Consensus Signatures

Set type: small molecule perturbation
Association: gene-small molecule associations by differential expression of gene following small molecule perturbation
Measurement: gene expression by L1000 assay

Increased expression (175):
PYCR1, TOR3A, FUS, NMT1, CAPNS1, OGFOD2, STARD3, U2AF2, TMEM147, TUBGCP2, TWF2, RBM47, PRPF19, ADORA1, MECR, G6PD, UBXN6, DOHH, SNU13, FUT9, SLC25A1, VPS50, CTDNEP1, AP1M2, SEPTIN9,
ABLIM3, LIN28A, PLOD1, P3H2, RANGAP1, SMG9, TAF15, BCKDK, ACADVL, CARD9, GRAMD1B, SGSH, MED15, KRT18, DDAH2, BAIAP3, LIMCH1, TCIRG1, QSOX1, GPKOW, AQP3, HSPB1, SLC12A9, ACTN4, PTBP1,
STIP1, NDRG2, SH3BGRL3, AP2M1, PIMREG, FABP7, HOMER3, OS9, B9D2, CBS, PHKA1, MLYCD, G6PC3, MTCH1, TCF25, NETO2, PTPRF, PICALM, SPHK2, SAE1, INPP5K, QTRT1, CCL23, STX4, SUGP1,
DAP, UBE2L3, OAZ2, GAS6, ASTN1, CLIC1, CFAP44, PBXIP1, NELFA, TNPO3, ZNHIT2, HGH1, PVR, POLDIP3, COPS6, AAMP, WDR46, WBP2, THADA, NME3, PIM1, TOM1, LASP1, MED16, NASP,
METTL13, GABBR2, RCC1L, FKBP2, TMEM132A, CGREF1, BCAN, FASTK, EXT1, CFAP43, FOXL2, LYPLA2, EXOC3, HGS, TNFSF13, POGLUT1, RNPEPL1, ARPC1B, SNF8, CDK10, HDGF, TCP10L3, DNMT1, EIF4A1, ABCC8,
KRT8, RNF121, S100A6, UBE2I, TMEM109, MBOAT7, CA5BP1, SPINT2, TEAD4, TTI1, DGKE, POLR2E, SECTM1, KCNH1, MEA1, TUBBP5, HLA-DMA, KLHL22, PXN, YIPF2, MGAT4C, SLC39A1, CDK16, ZNF282, HLA-DRB6,
TJAP1, TP53I11, ARHGEF26, YKT6, PPM1E, OGDH, ADAM5, ZNF480, PDAP1, AP3S2, NAGA, ACP2, RNF40, HSPBP1, IQSEC2, PLEKHA6, SCAMP4, CSNK1D, ARHGAP22, SCPEP1, ATP13A1, ABCF1, COLGALT1, SLCO1C1, MAN1B1

Decreased expression (204):
SOCS2 EPYC ADH1B HP FAT4 HTR2B NDUFA8 RGS14 CDH11 FGL1 GSTA4 F2RL1 RB1 RCN2 KCNJ8 GGH CDO1 PBK ASPN KNG1 SERPINC1 GUCY1B1 RDH14 AOX1 CPN2
FRMD4B HIGD1A SPON1 CALD1 AP3S1 SEM1 F12 CCDC69 CPB2 APCS HPD PAH MRPS31 MFF EVI5 MOXD1 PPP1R16B FBLN5 MED4 APOC3 GFOD1 RIDA CEACAM5 FKBP3 FGB
TIMM17A PTGIS ELOC PRRX1 ORM1 HSD17B6 F9 FNBP1 ANO3 HSD11B1 RFC3 NTAQ1 RPL26L1 CSNK1G3 PLG FNDC3A PLPPR4 SH3PXD2A DHFR STAU2 CES1 TCIM IFI27 IFNGR1 VRK1
NEK3 STRN3 C1QTNF3 DUSP11 CCNG1 GAS1 APOA2 RPS29 SERPINF1 ST3GAL6 IFI44 FOXO1 ANXA3 ALG5 SP4 IL1R1 TM2D1 AKAP11 CUL2 DCN HMMR CFHR2 NMT2 SERPINA10 RSAD2
OASL CFI SNAI2 SEC23A RPL17 EPHA4 ADH5 PLN FGA EDNRA CCN4 CHD1 NPHS2 GUCY1A1 ALB KPNA3 FABP4 ISCA1 SLC35D1 MS4A1 MRPL39 AMBP STK10 ATP7B BMI1
UBE2N FKTN KCNJ1 APOC2 EIF2S1 LAPTM5 DPM1 MRPL13 PAGE4 ANKRA2 ASNSD1 ECM2 SPIN1 CKAP2 PCMT1 LIN7A CARD8 RPS7 CFHR5 PDLIM3 UPB1 PDCD10 TFAM CYP2E1 PDCL
HAND1 AZI2 CCND2 CYP4F2 SYNDIG1 CNIH4 PCK1 SPTSSA APOH ARG1 CETN3 CYP2C9 ABCD3 AOC3 PLS3 UCHL3 MFAP4 VTN PKIA PTPRD MTDH GATM AOPEP MMD AFM
USP16 MAN1A1 IRF9 SREK1IP1 SLC25A32 MICU2 RAP2C RWDD3 SMC2 PTCD3 MTR SLC2A5 BEST1 SUCLG1 COL10A1 ENPP1 GLT8D2 TTR SLC10A1 BAAT OAS2 PSMA3 COMP TFR2 TBCA
ATP7A TDO2 FKBP14 HOPX
